Organism: Homo sapiens
Source: Enrichr library LINCS L1000 Chem Pert
Set type: genes differentially expressed after treatment with a drug or compound
Resource: https://clue.io/

Up-regulated or higher (99):
- ABCA5 (ATP binding cassette subfamily A member 5)
- ABCA6 (ATP binding cassette subfamily A member 6)
- ADAMTS2 (ADAM metallopeptidase with thrombospondin type 1 motif 2)
- ADH5 (alcohol dehydrogenase 5 (class III), chi polypeptide)
- AFF1 (ALF transcription elongation factor 1)
- ALOX5AP (arachidonate 5-lipoxygenase activating protein)
- ALX3 (ALX homeobox 3)
- ANGEL2 (angel homolog 2)
- ANK1 (ankyrin 1)
- ANK2 (ankyrin 2)
- AOX1 (aldehyde oxidase 1)
- AP1S1 (adaptor related protein complex 1 subunit sigma 1)
- ASRGL1 (asparaginase and isoaspartyl peptidase 1)
- ATP2B2 (ATPase plasma membrane Ca2+ transporting 2)
- ATP6V0E1 (ATPase H+ transporting V0 subunit e1)
- BAIAP3 (BAI1 associated protein 3)
- BCKDK (branched chain keto acid dehydrogenase kinase)
- BCL10 (BCL10 immune signaling adaptor)
- BEX4 (brain expressed X-linked 4)
- C14orf93 (chromosome 14 open reading frame 93)
- CA4 (carbonic anhydrase 4)
- CACYBP (calcyclin binding protein)
- CASKIN2 (CASK interacting protein 2)
- CCL18 (C-C motif chemokine ligand 18)
- CCR9 (C-C motif chemokine receptor 9)
- CD55 (CD55 molecule (Cromer blood group))
- CD8B (CD8 subunit beta)
- CDHR1 (cadherin related family member 1)
- CLOCK (clock circadian regulator)
- COIL (coilin)
- COL10A1 (collagen type X alpha 1 chain)
- CRB1 (crumbs cell polarity complex component 1)
- CYP2A7 (cytochrome P450 family 2 subfamily A member 7)
- CYP2W1 (cytochrome P450 family 2 subfamily W member 1)
- DPT (dermatopontin)
- DSG2 (desmoglein 2)
- DYNLT3 (dynein light chain Tctex-type 3)
- EFCAB11 (EF-hand calcium binding domain 11)
- EHBP1 (EH domain binding protein 1)
- EHD1 (EH domain containing 1)
- ELAVL4 (ELAV like RNA binding protein 4)
- EPAS1 (endothelial PAS domain protein 1)
- EPB41L1 (erythrocyte membrane protein band 4.1 like 1)
- FAIM (Fas apoptotic inhibitory molecule)
- GABBR2 (gamma-aminobutyric acid type B receptor subunit 2)
- GGCX (gamma-glutamyl carboxylase)
- GLRA3 (glycine receptor alpha 3)
- GMNN (geminin DNA replication inhibitor)
- GOSR2 (golgi SNAP receptor complex member 2)
- IFNA2 (interferon alpha 2)
- IFT122 (intraflagellar transport 122)
- IL6ST (interleukin 6 cytokine family signal transducer)
- INF2 (inverted formin 2)
- ING1 (inhibitor of growth family member 1)
- INHBE (inhibin subunit beta E)
- IRF5 (interferon regulatory factor 5)
- JMJD7 (jumonji domain containing 7)
- KCNJ12 (potassium inwardly rectifying channel subfamily J member 12)
- LDB3 (LIM domain binding 3)
- LDHC (lactate dehydrogenase C)
- LMO4 (LIM domain only 4)
- LOC100508797
- LPAL2 (lipoprotein(a) like 2 (pseudogene))
- MAP4K5 (mitogen-activated protein kinase kinase kinase kinase 5)
- MTCL1 (microtubule crosslinking factor 1)
- NFIB (nuclear factor I B)
- NMT1 (N-myristoyltransferase 1)
- NOTCH1 (notch receptor 1)
- NPAS1 (neuronal PAS domain protein 1)
- NPHP4 (nephrocystin 4)
- NPR2 (natriuretic peptide receptor 2)
- NPY (neuropeptide Y)
- NTRK2 (neurotrophic receptor tyrosine kinase 2)
- NUBP2 (NUBP iron-sulfur cluster assembly factor 2, cytosolic)
- NUCB2 (nucleobindin 2)
- ODAD2 (outer dynein arm docking complex subunit 2)
- OR7C1 (olfactory receptor family 7 subfamily C member 1)
- P2RY14 (purinergic receptor P2Y14)
- P2RY2 (purinergic receptor P2Y2)
- PPIA (peptidylprolyl isomerase A)
- PPP2R5D (protein phosphatase 2 regulatory subunit B'delta)
- PYGL (glycogen phosphorylase L)
- PYY (peptide YY)
- RBCK1 (RANBP2-type and C3HC4-type zinc finger containing 1)
- RBM15B (RNA binding motif protein 15B)
- RRN3 (RNA polymerase I transcription factor RRN3)
- RRP8 (ribosomal RNA processing 8)
- SMYD3 (SET and MYND domain containing 3)
- SNCA (synuclein alpha)
- SPAG4 (sperm associated antigen 4)
- SYNRG (synergin gamma)
- TAPBPL (TAP binding protein like)
- TBC1D1 (TBC1 domain family member 1)
- TCF7 (transcription factor 7)
- TDRD3 (tudor domain containing 3)
- TRIM13 (tripartite motif containing 13)
- WASHC3 (WASH complex subunit 3)
- XBP1 (X-box binding protein 1)
- XK (X-linked Kx blood group antigen, Kell and VPS13A binding protein)

Down-regulated or lower (56):
- ACKR4 (atypical chemokine receptor 4)
- ADGRE5 (adhesion G protein-coupled receptor E5)
- ALDOC (aldolase, fructose-bisphosphate C)
- APBB2 (amyloid beta precursor protein binding family B member 2)
- APOE (apolipoprotein E)
- ARHGAP28 (Rho GTPase activating protein 28)
- ARID4B (AT-rich interaction domain 4B)
- ASS1 (argininosuccinate synthase 1)
- ASXL2 (ASXL transcriptional regulator 2)
- ATP5MJ (ATP synthase membrane subunit j)
- BAZ2A (bromodomain adjacent to zinc finger domain 2A)
- BBS4 (Bardet-Biedl syndrome 4)
- BRCA1 (BRCA1 DNA repair associated)
- CAPZA2 (capping actin protein of muscle Z-line subunit alpha 2)
- CD3G (CD3 gamma subunit of T-cell receptor complex)
- CD4 (CD4 molecule)
- CDC16 (cell division cycle 16)
- CDK10 (cyclin dependent kinase 10)
- CENPC (centromere protein C)
- CEP57 (centrosomal protein 57)
- CNIH1 (cornichon family member 1)
- CNOT6 (CCR4-NOT transcription complex subunit 6)
- CRIPT (CXXC repeat containing interactor of PDZ3 domain)
- CYP1B1 (cytochrome P450 family 1 subfamily B member 1)
- DNASE1L1 (deoxyribonuclease 1 like 1)
- EAF2 (ELL associated factor 2)
- EAPP (E2F associated phosphoprotein)
- ECEL1 (endothelin converting enzyme like 1)
- EML3 (EMAP like 3)
- ERLIN1 (ER lipid raft associated 1)
- FBLN2 (fibulin 2)
- FPR3 (formyl peptide receptor 3)
- GM2A (ganglioside GM2 activator)
- GRK3 (G protein-coupled receptor kinase 3)
- HFE (homeostatic iron regulator)
- HNRNPH2 (heterogeneous nuclear ribonucleoprotein H2)
- HROB (homologous recombination factor with OB-fold)
- KAZN (kazrin, periplakin interacting protein)
- KCND2 (potassium voltage-gated channel subfamily D member 2)
- MYL9 (myosin light chain 9)
- NCR3 (natural cytotoxicity triggering receptor 3)
- NEUROG3 (neurogenin 3)
- NPC1 (NPC intracellular cholesterol transporter 1)
- OXCT1 (3-oxoacid CoA-transferase 1)
- PCLAF (PCNA clamp associated factor)
- PPARD (peroxisome proliferator activated receptor delta)
- RC3H2 (ring finger and CCCH-type domains 2)
- RRP1B (ribosomal RNA processing 1B)
- SESN1 (sestrin 1)
- SPAG1 (sperm associated antigen 1)
- STAT5B (signal transducer and activator of transcription 5B)
- SZRD1 (SUZ RNA binding domain containing 1)
- TAF7L (TATA-box binding protein associated factor 7 like)
- TGFB1 (transforming growth factor beta 1)
- ZNF821 (zinc finger protein 821)
- ZNF83 (zinc finger protein 83)

Gene list: CPC006 PL21 6H-BRD-K60219430-10.0
